# Pyridoxine (hydrochloride)_CFPAC-1

Organism: Homo sapiens
Source: Harmonizome dataset Tahoe Therapeutics Tahoe 100M Perturbation Atlas
Set type: drug perturbation
Association: gene-drug perturbation associations by differential expression of gene following drug perturbation
Measurement: gene expression by RNA-seq

Pyridoxine (hydrochloride) perturbation in CFPAC-1 cell line (Tahoe Therapeutics)

Increased expression (100):
- EFNA5 (ephrin A5)
- ITGA2 (integrin subunit alpha 2)
- APOL1 (apolipoprotein L1)
- NHS (NHS actin remodeling regulator)
- SPTBN1 (spectrin beta, non-erythrocytic 1)
- SEMA3C (semaphorin 3C)
- HIVEP2 (HIVEP zinc finger 2)
- BICC1 (BicC family RNA binding protein 1)
- PITPNC1 (phosphatidylinositol transfer protein cytoplasmic 1)
- SP100 (SP100 nuclear body protein)
- WWTR1 (WW domain containing transcription regulator 1)
- TGM2 (transglutaminase 2)
- KYNU (kynureninase)
- DCBLD2 (discoidin, CUB and LCCL domain containing 2)
- RIGI (RNA sensor RIG-I)
- MX1 (MX dynamin like GTPase 1)
- NRIP1 (nuclear receptor interacting protein 1)
- TFPI (tissue factor pathway inhibitor)
- PDZD8 (PDZ domain containing 8)
- NR3C1 (nuclear receptor subfamily 3 group C member 1)
- CD55 (CD55 molecule (Cromer blood group))
- LAMA4 (laminin subunit alpha 4)
- ALCAM (activated leukocyte cell adhesion molecule)
- MYO1E (myosin IE)
- ZSWIM6 (zinc finger SWIM-type containing 6)
- IFIT2 (interferon induced protein with tetratricopeptide repeats 2)
- EHBP1 (EH domain binding protein 1)
- CP (ceruloplasmin)
- RERE (arginine-glutamic acid dipeptide repeats)
- ARHGAP42 (Rho GTPase activating protein 42)
- DOCK5 (dedicator of cytokinesis 5)
- C3 (complement C3)
- GAREM1 (GRB2 associated regulator of MAPK1 subtype 1)
- IFIT3 (interferon induced protein with tetratricopeptide repeats 3)
- HDAC9 (histone deacetylase 9)
- NTN4 (netrin 4)
- NFAT5 (nuclear factor of activated T cells 5)
- ZC3H12C (zinc finger CCCH-type containing 12C)
- DSPP (dentin sialophosphoprotein)
- RAB10 (RAB10, member RAS oncogene family)
- TBC1D8 (TBC1 domain family member 8)
- FHL2 (four and a half LIM domains 2)
- SGMS2 (sphingomyelin synthase 2)
- IFIT1 (interferon induced protein with tetratricopeptide repeats 1)
- IFI44L (interferon induced protein 44 like)
- RFFL (ring finger and FYVE like domain containing E3 ubiquitin protein ligase)
- EPAS1 (endothelial PAS domain protein 1)
- EIF2AK2 (eukaryotic translation initiation factor 2 alpha kinase 2)
- LOC102724023 (glutamine amidotransferase class 1 domain containing 3B)
- EXT1 (exostosin glycosyltransferase 1)
- BAZ1A (bromodomain adjacent to zinc finger domain 1A)
- PLK2 (polo like kinase 2)
- RNF213 (ring finger protein 213)
- TNFRSF21 (TNF receptor superfamily member 21)
- B4GALT5 (beta-1,4-galactosyltransferase 5)
- IGFBP3 (insulin like growth factor binding protein 3)
- FLNA (filamin A)
- UBASH3B (ubiquitin associated and SH3 domain containing B)
- CAPRIN2 (caprin family member 2)
- MAP4K3 (mitogen-activated protein kinase kinase kinase kinase 3)
- RIN2 (Ras and Rab interactor 2)
- SRRM2 (serine/arginine repetitive matrix 2)
- TRIP12 (thyroid hormone receptor interactor 12)
- MBD5 (methyl-CpG binding domain protein 5)
- IL6ST (interleukin 6 cytokine family signal transducer)
- GALNT2 (polypeptide N-acetylgalactosaminyltransferase 2)
- STAT1 (signal transducer and activator of transcription 1)
- ZEB1 (zinc finger E-box binding homeobox 1)
- HERC4 (HECT and RLD domain containing E3 ubiquitin protein ligase 4)
- SVIL (supervillin)
- OSMR (oncostatin M receptor)
- MUC16 (mucin 16, cell surface associated)
- CAMK2D (calcium/calmodulin dependent protein kinase II delta)
- FAM3C (FAM3 metabolism regulating signaling molecule C)
- EGR1 (early growth response 1)
- AHCYL2 (adenosylhomocysteinase like 2)
- HS2ST1 (heparan sulfate 2-O-sulfotransferase 1)
- ITGA6 (integrin subunit alpha 6)
- CFB (complement factor B)
- SAMD9 (sterile alpha motif domain containing 9)
- CPM (carboxypeptidase M)
- BCL2L1 (BCL2 like 1)
- MAGI2 (membrane associated guanylate kinase, WW and PDZ domain containing 2)
- EEF2 (eukaryotic translation elongation factor 2)
- SYNE2 (spectrin repeat containing nuclear envelope protein 2)
- PMP22 (peripheral myelin protein 22)
- SHROOM3 (shroom family member 3)
- TMC5 (transmembrane channel like 5)
- NCEH1 (neutral cholesterol ester hydrolase 1)
- AHNAK2 (AHNAK nucleoprotein 2)
- AREG (amphiregulin)
- PARP14 (poly(ADP-ribose) polymerase family member 14)
- MEIS1 (Meis homeobox 1)
- MCL1 (MCL1 apoptosis regulator, BCL2 family member)
- LIPH (lipase H)
- ADAM19 (ADAM metallopeptidase domain 19)
- BPTF (bromodomain PHD finger transcription factor)
- VMP1 (vacuole membrane protein 1)
- GPHN (gephyrin)
- ZC3HAV1 (zinc finger CCCH-type containing, antiviral 1)

Decreased expression (100):
ERO1A, HSP90B1, DTNA, HSPA5, NDRG1, NAMPT, FUT8, MMP7, FNDC3B, FLNB, TMSB10, ANXA2, POTEF, LAMC2, PTMA, BCAT1, PGK1, LAMB3, KANSL1, CCNY, P4HB, FAM13A, PICALM, TSC22D2, PKM,
HMGA1, ACTG1, TRIO, FHIP1A, F3, GRB10, ACTN4, TANC2, KDM5B, MEF2A, RAB1A, GAPDH, RBPJ, UBA6, SLC5A3, SPAG9, ANKRD11, HSPG2, ELL2, MYOF, TMSB4X, WSB1, DYRK1A, MRPS6, RAB6A,
SEMA3A, KMT2C, SRP54, RAB7A, SEMA4B, LDHA, SEC24A, PFKFB3, SLC2A1, HELZ, PFKP, MBOAT2, LASP1, SEC31A, TTC3, SAMD4A, CANX, NPEPPS, CMIP, GFPT1, UBE2H, GNAS, PDIA3, CNOT2, ITGB4,
RTN4, ABI1, EIF1, RRBP1, ERRFI1, AKAP13, JUP, PDIA6, ADAM9, TFG, ITGB1, RPL23, RUNX1, MAP1B, MORF4L2, IRAK3, BLZF1, LOC112694756, ATP2A2, THSD4, MAML2, PLS3, ESYT2, RAP1B, HLA-B
